Gene list: EIF2AK1
Species: Homo sapiens
Database: Enrichr library LINCS L1000 CRISPR KO Consensus Sigs
Set type: genes differentially expressed after knockdown, knockout, mutation or overexpression of the named gene
Resource: https://maayanlab.cloud/sigcom-lincs/#/Download

Up-regulated or higher (244):
ABCA8, ABCB1, ABHD3, ACSM3, ADGRL2, ADGRL4, ADH1A, ADH1B, ADH5, ADIRF, AFM, AHNAK, AKAP7, ALAS2, ALB, ANKRD46, ANKRD49, ANPEP, APOA1, APOB, APOC3, APOH, ARHGAP29, ASNSD1, AZGP1,
BANK1, BCHE, BEX1, BIRC2, C1D, C2CD5, C4BPA, CADPS2, CANT1, CAV1, CCDC47, CCNC, CD302, CD44, CD52, CDC42, CDH1, CDKN1B, CHN2, CKAP2, CLIC2, CLPX, COBLL1, COL4A5, COMMD8,
COPS2, COPS4, CPB1, CPB2, CTNNAL1, CXCL13, CXCL14, CXCL6, CYP3A4, DCK, DCLK1, DCPH1, DCUN1D1, DHRS7, DHX40, DIO1, DNAJA3, DNASE1L3, EFHD2, EIF3J, EIF5B, ESR1, EXT1, FABP1, FABP4,
FAM13B, FGFR2, FIS1, FKBP11, FLT1, FNDC3A, FZD6, GATM, GC, GLIPR1, GNG11, GNG12, GPC3, GRIA2, GSTA1, GZMB, HHEX, HINT1, HIRA, HMG20B, HMGN5, HNRNPA1, HSD17B6, HSPA13, IL33,
IL6ST, INSIG2, IQGAP2, IRF8, ISCA1, ITGAE, JCHAIN, KAT2B, KLHL9, KLRB1, KRT19, LGR5, LIN7C, LIPT1, LMO3, LSM5, LTB, LUC7L3, LY96, LYZ, MAGEA3, MAOA, MAP2K6, MAPK6, MEST,
MEX3D, MGP, MOB4, MOCS2, MPZL2, MS4A1, MYBL1, NAV3, NELL2, NOL11, NPY1R, NRIP1, NRN1, NTRK2, NUPR1, P2RY14, PAGE4, PBX1, PDCD10, PDIA3, PEG10, PFDN4, PFDN5, PGAP1, PID1,
PIK3IP1, PLA2G1B, PLEKHF2, PLIN2, PLOD2, PLSCR4, PMS1, PPARG, PPBP, PPIC, PRAME, PRKACB, PWP1, RAB21, RAD23B, RAPGEF4, RAPGEF5, REV1, RGS5, RIPOR2, RNF128, RNPS1, RPF1, RPIA, RSL24D1,
RSRP1, RTN1, RUFY3, RWDD1, RXYLT1, SAMSN1, SCGB2A2, SCUBE2, SDC2, SEMA4C, SEMA6A, SERP1, SERPINA6, SERPINB9, SERPINI1, SH3BGRL, SIAH2, SLC1A1, SLC33A1, SLC38A2, SLC38A4, SLC39A6, SLC3A1, SLC7A8, SMAD3,
SMPDL3A, SNX1, SNX10, SORD, SOX11, SRGN, STK10, SUB1, TACSTD2, TAGLN2, TBC1D15, TBC1D9, TBX3, TEK, TENT5C, TFPI, TFPI2, THAP10, THBD, TM4SF4, TMED5, TMT1A, TMX1, TNC, TNFRSF11B,
TNKS2, TOM1L1, TRAPPC3, TRHDE, TRIM2, TSPAN12, TSPAN7, TSPYL5, TXNDC9, UFM1, UGDH, UGT2B4, UNC50, VPS13C, YME1L1, ZBTB20, ZIC1, ZNF22, ZWILCH

Down-regulated or lower (250):
ALOX5AP, PAEP, EPHX1, DKK3, SLPI, ALDH3B1, MAD1L1, SCRIB, OSBPL9, CEACAM5, MSMB, PLTP, CHST2, PMP22, MUC5AC, IFRD2, DDX42, BPIFA1, CXCL3, KLK5, RCAN1, PER2, MUC5B, PCNA, RELB,
ENC1, LAMB3, LIF, FMO2, PDGFA, CRISPLD2, NDUFAF3, COMP, SFRP4, CHST11, CDC25A, EPS8L2, NFATC3, TMC5, UBE2L6, RAB11FIP1, TNFRSF10B, STT3A, AKR1B1, TBL1X, AZU1, SCNN1A, CADM1, OSBPL3, GAB2,
GALC, TCN1, S100P, TPD52L2, CD14, COL5A2, INAVA, BOP1, BBOX1, LAMP5, ACTN1, ACOT9, SNAPC1, NXN, ZMAT3, ITM2A, GPX1, RPS4Y1, MYH10, LCN2, CASP10, HACD1, PI3, CHST15, KLK7,
GMDS, RHCG, CRLF1, PHLDA3, AOC1, CDA, TNIP1, CKM, CDS2, RRBP1, CXCL2, MXRA7, GPI, GSN, ANO1, SOX9, TNFSF9, RUNX1, RNASE3, CYP24A1, OPTN, SIRT3, CLEC11A, EFNB2, GPR137B,
TGM1, PDE4DIP, EMX2, HMGB3, TPM4, SLC6A14, TNNT1, YBX3, SIGMAR1, CNDP2, PNMA2, AQP3, AK1, TMEM176B, KLK6, FOSL2, TNNC1, COCH, CAPN9, WT1, STATH, TRIP10, BAMBI, PRTN3, ZGPAT,
IGLL1, PLEKHB1, GSTP1, MEIS1, PUF60, POLR2I, PDZD2, CLTB, EPS8L1, DLC1, HBEGF, PSCA, ACO2, OLFML2B, TUBB4B, TSPO, ELF3, KLK10, DKK1, TRIM29, GAS1, MN1, SPRY1, KLK13, KLK8,
RIPK4, ACTA2, IVNS1ABP, SLC7A1, CLDN10, RRAGD, YTHDF1, INHBB, ELANE, PANK2, HPRT1, TESC, RSAD2, ZNF185, TUBB3, AHNAK2, SLC7A11, SIK1, MCM4, GAS6, IRS2, PMEPA1, CTSG, GTPBP1, FBXO2,
PRDX1, KCNN4, ETV5, COL11A1, JUND, CEMIP, S100A7, AEBP1, CRNN, TYMS, DSP, SLURP1, ATF3, CD74, KLK11, FAM50A, SLC39A4, PCDH9, FAM171A1, BHLHE41, CRISP3, MYBPC1, IER5, THBS4, TCTA,
INHBA, OAS3, SPATA20, PTPRA, PPP2R5E, MTMR3, AREG, TGFA, NQO1, NOP56, LIMK2, PRPF4, STK24, OVOL2, MID1, MSLN, S100A9, TMEM230, COL5A1, EYA2, PFKFB3, CRYAB, SEMA3B, SEMA4D, IL10RB,
GCNT3, DEFB1, AOPEP, POLD4, BIK, TUBB2A, KLF6, JAG2, MARCKSL1, CHI3L1, NUTF2, CCN2, VPREB1, CCNB1, SLC1A3, HOMER1, CYBA, APOD, MUC16, PRKDC, HERC6, ITGB1BP1, SMCO4, OSBPL2, HLX
